# CPC015 ASC 24H-ranolazine-10.0

Organism: Homo sapiens
Source: Enrichr library LINCS L1000 Chem Pert
Set type: genes differentially expressed after treatment with a drug or compound
Resource: https://clue.io/

Up-regulated or higher (25):
- LAMP2 (lysosome associated membrane protein 2)
- KCNQ2 (potassium voltage-gated channel subfamily Q member 2)
- REEP4 (receptor accessory protein 4)
- RELB (RELB proto-oncogene, NF-kB subunit)
- HAVCR1 (hepatitis A virus cellular receptor 1)
- L1CAM (L1 cell adhesion molecule)
- SGF29 (SAGA complex associated factor 29)
- IGHM (immunoglobulin heavy constant mu)
- COPS7B (COP9 signalosome subunit 7B)
- TAF4 (TATA-box binding protein associated factor 4)
- ZNF407 (zinc finger protein 407)
- KCND3 (potassium voltage-gated channel subfamily D member 3)
- BAHCC1 (BAH domain and coiled-coil containing 1)
- KRT19P2 (keratin 19 pseudogene 2)
- DNAJB2 (DnaJ heat shock protein family (Hsp40) member B2)
- LAMB4 (laminin subunit beta 4)
- LOX (lysyl oxidase)
- NPEPL1 (aminopeptidase like 1)
- PKLR (pyruvate kinase L/R)
- TMEM106C (transmembrane protein 106C)
- PEX1 (peroxisomal biogenesis factor 1)
- COPS8 (COP9 signalosome subunit 8)
- JAG2 (jagged canonical Notch ligand 2)
- KLHL26 (kelch like family member 26)
- DTNA (dystrobrevin alpha)

Down-regulated or lower (14):
APOC4, ARFGEF1, ASGR2, BABAM2, BFAR, DICER1, DLK2, EML3, EVA1B, FOXO3, HERC6, MISP, NTRK2, TSEN2
